# CPC006 VCAP 6H-pifithrin- ?-10.0

Organism: Homo sapiens
Source: Enrichr library LINCS L1000 Chem Pert
Set type: genes differentially expressed after treatment with a drug or compound
Resource: https://clue.io/

Up-regulated or higher (99):
RPAP1, TBPL1, PHGDH, MELK, IL16, SLC30A10, CLCNKB, DBH, CD81, ALDOB, APBB2, B3GALT1, HSPH1, ABAT, KNL1, ERGIC3, PTK2B, SYNGR3, CASKIN2, VAMP2, CAPRIN1, AASS, SOX11, CDHR1, APOE,
EML3, POLD4, RNF34, NR0B2, CANT1, AHCYL2, CXCR1, BTNL2, AMT, LYRM1, ANKRD12, C5, AKAP9, EDA, BNC2, PKP3, XK, PIN4, SLC25A13, DOK5, SRC, CEP76, ERLIN1, AKAP8L, MYLK,
CACNA1I, CEP97, ERBIN, AMZ2, CYLD, DTL, DBP, STK38, TMEM258, NR0B1, DDX18, CTF1, CTNS, BSPRY, FKBP1A, PLXNA1, HSP90B1, LOXL1, CNMD, STX1A, DMAC2L, IMPG1, EP300, ARRB2, ATP5MJ,
ANK1, SMC1A, INVS, CLN3, TMEM97, MTHFD2, CLEC16A, C2orf68, DICER1, ABCA1, CLOCK, CCNF, KANSL1L, KLHL21, IGHM, ADH5, ABL1, EPS8L1, ZNF586, APEH, DCUN1D4, NREP, RFX1, MLNR

Down-regulated or lower (42):
ABCA6, ACOX1, AIF1, AKR1C1, ANGEL1, APMAP, ATP5PO, BCLAF1, CALU, CASP10, CCDC33, CCDC40, CDC14B, CHAT, COPB2, CPN2, DDX3X, DENR, DPT, DSP, ENPP1, FRZB, GOSR2, IGFBP1, INTS3,
MAPKAPK2, MIR9-1HG, NALF2, NUS1P3, PCM1, PDE4DIP, PPP1R7, QTGAL, RECK, SMNDC1, SPAG7, TACC2, TMEM230, TOR1AIP1, TRAPPC6A, XPO7, YRDC
